Organism: Homo sapiens
Source: Harmonizome dataset Carcinogenome Chemical Perturbation Carcinogenicity Signatures
Set type: small molecule perturbation
Association: gene-small molecule perturbation associations by differential expression of gene following small molecule perturbation
Measurement: gene expression by L1000 assay

Increased expression (18):
STK25, PPARG, CCDC92, HYOU1, ANO10, ACAA1, CERK, PLEKHJ1, CDK19, KCTD5, TGM4, SRGN, CALB1, AGPS, QARS1, PTK6, CRNN, KLK12

Decreased expression (10):
- UFM1 (ubiquitin fold modifier 1)
- HEBP1 (heme binding protein 1)
- RXYLT1 (ribitol xylosyltransferase 1)
- P4HTM (prolyl 4-hydroxylase, transmembrane)
- NAA16 (N-alpha-acetyltransferase 16, NatA auxiliary subunit)
- SYBU (syntabulin)
- CYB5R5 (cytochrome b5 reductase 5 (putative))
- SUPT20H (SPT20 homolog, SAGA complex component)
- FAM8A1 (family with sequence similarity 8 member A1)
- SIGLEC15 (sialic acid binding Ig like lectin 15)

Gene list: CRCGN015_MCF10A_48H:G21
2,4-dinitrotoluene 11.0 um perturbation at 48 h in MCF10A (Carcinogenome)
